Hnepcs Eosinophil-Derived Neurotoxin Edn GSE111634 1
Homo sapiens, Enrichr library RNAseq Automatic GEO Signatures Human

Study: GSE111634
Set type: genes differentially expressed between conditions of a GEO RNA-seq study

Up-regulated or higher (250):
ABCA1, ABCG1, AC068533.7, AC073333.1, ACTB, ACTG1, ADAM19, ADAM8, ADAMTS6, AFAP1L2, AHNAK, AKAP12, AMPD3, ANAPC4, ANGPTL4, ANTXR2, ANXA2, ANXA3, ANXA5, ANXA6, ARHGAP18, ARRDC3, ATP6V1D, BDP1, BIVM-ERCC5,
BLZF1, BMAL2, BMP2K, BNIP3, BNIP3L, BPGM, BZW1, CALM1, CALM2, CAP1, CAPRIN2, CCDC82, CCZ1B, CD274, CD59, CDC42EP2, CDCP1, CDK17, CDSN, CEP170, CEP170P1, CHML, CHST11, CORO1A, COX6C,
CSF3, CSRP1, CSTA, CXCL5, DAPP1, DCBLD2, DHX9, DOCK4, DUSP4, DUSP5, DUSP6, DYRK4, EFHD2, EHBP1L1, EHD1, EHD4, ELK3, ELL2, EMP1, ENC1, ERO1A, ETS1, FAM107B, FAM110C, FAM111B,
FERMT1, FGFBP1, FLNB, FOXD1, FRMD4A, FRMD6, FST, GALNT4, GBE1, GJB2, HBEGF, HEPHL1, HMGA2, HMGCS1, HSP90AA1, IDI1, IL13RA2, IL18R1, IL1A, IL31RA, IL33R, INHBA, INPP4B, INSIG1, IRAK2,
ITGA2, ITGA6, ITGB1, ITGB1P1, KCNJ15, KCTD10, KCTD12, KDM7A, KLF10, KLF7, KRT18, KYNU, LAMA3, LAMC2, LBR, LDHA, LDLR, LHFPL2, LIMA1, LIPG, LPIN1, LRRC8C, LUZP1, MAFF, MALL,
MAP4K4, MCL1, MGLL, MICAL2, MMP10, MMP9, MSN, MTSS1, MYADM, MYL12A, MYL6, MYO10, NACA, NAMPT, NAV3, NBEAL1, NDRG1, NET1, NIN, NOMO3, NPIPA2, NRCAM, NRG1, NRIP1, NRP1,
NSFP1, NT5E, OCIAD2, ODC1, P4HA1, PALM2AKAP2, PDIA3P1, PDK1, PEDS1-UBE2V1, PGK1, PLAT, PLAU, PLAUR, PLEK2, PLOD2, PNP, PPARD, PPP4R1, PPP4R1L, PRDM1, PTHLH, RAB3B, RAI14, RALA, RAPH1,
RASA1, RASA2, RASA3, RBM12, RECQL, RFTN1, RGMB, RP11-134F2.8, RP11-146B14.1, RP11-371A22.1, RP11-544M22.13, RP11-761N21.2, RP11-80H18.3, RPL7P9, RPL9, RRM2, S100A10, S100A2, SACK1A, SACS, SCD, SEC61G, SEMA3C, SEMA4B, SEMA7A,
SERPINB1, SERPINB5, SERPINE1, SERPINE2, SH3KBP1, SIK1, SMTN, SMURF2, SOCS3, SOWAHC, SPRY4, SQLE, SRSF2, STX1A, SUB1, SULT1A4, SYNJ2, SYT7, TAGLN2, TBC1D3, TFPI2, TFRC, TGFA, TGIF2-RAB5IF, TGM2,
TIMP1, TJP2, TMCC3, TMEM154, TMSB10, TNFRSF10A, TNIP1, TOM1L1, TPM3, TPM4, TSPAN5, TTPAL, TUBA1A, TUBA1B, TUBA1C, TUBB3, TUBB6, UAP1, VIM, ZBED2, ZC3HAV1, ZNF155, ZNF185, ZNF697, ZRSR2P1

Down-regulated or lower (250):
PHLDB1, REC8, WLS, PLEKHH3, SCD5, SERPINB13, KLK12, COX6A1P2, PRSS22, ADIRF, ATP6AP1, PPP1R10, RAPGEFL1, SYNGR1, NUBP2, MBOAT7, GPD1L, ALDH3A2, RPUSD1, MUC16, SLPI, RP11-619A10.1, GNPDA1, NLRX1, UPK1B,
KRT4, TNFAIP2, FUT2, DDR2, MTSS2, ZSCAN31, RCBTB1, CXCL2, KITLG, ARHGEF4, GPX2, CRABP2, ULK3, RHOBTB2, NHSL3, RHCG, ZC3H6, TRAM1, BTBD2, RASGRP3, TCF4, CDKN2B, UPK3BL1, PLEKHA7, TP53,
IRS1, NOTCH1, CTD-2192J16.20, GALNT5, DKK3, ADGRG1, AKR1C2, MAL, RARG, REPIN1, GPNMB, PADI3, CENPS-CORT, POSTN, EEIG1, PER1, THOC6, PER3, VANGL2, ALDH3A1, AC005682.6, AKT1S1, ENG, SORCS2, KLHDC8B,
FER1L6, CDC25B, GCLC, NLGN2, MSI2, SLC6A6, MYH14, DAB2IP, APOE, KLK6, CXCL17, CLDN1, SCAP, CLIC3, VCAN, ID3, RASSF6, LZTS2, CLASP1, FLG, FOS, RAET1L, AC004057.1, FOXN3, NR1D1,
CUL9, ABCC5, CTSD, KRT23, CLIP4, AC007325.2, RP11-958N24.1, CYP1B1, FAT2, KATNB1, NR1H2, PROM2, RHBDL1, SBSN, TJP3, UGT1A6, RP11-432B6.3, EPHX1, STAG3L4, AKR1C3, NDRG2, CPA4, AL513122.2, BCAM, DST,
SYNE4, FAM53B, RP11-298I3.5, SLC2A9, ATP9A, ANK3, TBC1D3L, ORAI3, NTN4, CLCA2, GPC1, NUPR1, CTSV, GGT6, CEACAM6, MYO3B, AHR, GABRP, ULK1, IVL, INPPL1, CCND2, MT-ND6, GDF15, WWC3,
NFIA, HIF1A, CDC42EP1, S100A4, ELF3, GASK1B, MEIS2, BLNK, EPS8L1, RHOD, IFI30, LARGE2, MAP1A, SERPINF1, AJUBA, HR, AQP3, GLIS3, SPRR1A, OGFOD2, ZNF703, CYB561A3, AL135787.1, KHDC4, CRNN,
CTSA, SESN3, NUS1P1, AKR1B10, KRT5, LRP1, ESRRA, PDCD4, PGPEP1, EME2, MT-ND5, NFIC, PIM3, CYP1A1, AKR1C1, LAMA5, TKT, CCDC85C, PI3, CKB, TPRG1, H1-0, LOC102724594, NOTCH3, TSPAN15,
LRP4, NCCRP1, CTC-260F20.3, HSPB8, GSR, BCL6, CROT, CLCN7, CBX6, ZBED3, CELSR2, SPINK5, CAPN15, GS1-114I9.3, SLC12A7, A2ML1, MR1, PIR, FBXO32, SLC2A10, LAPTM4B, MUC20, DHCR24, SERPINB7, NAV2,
HSPB1, KALRN, TREM2, KRT16, H4C14, FXYD3, SQSTM1, SYNE2, NYNRIN, AC074141.1, JAG2, PLXDC2, FBLN1, ACSL1, MAFG, KLK5, INPP5D, KLK7, ALOX15B, DAPK1, FOSB, PPL, AC241377.1, SPRR1B, KRT13
